Organism: Homo sapiens
Source: Enrichr library Sciplex Drug Perturbation Signatures 2025
Set type: genes differentially expressed after treatment with a drug or compound
Resource: https://jaspar.elixir.no/

Up-regulated or higher (499):
AAK1, AAMDC, ABCC5, ABHD18, ABHD3, ABTB2, ACAP2, ACER2, ACSL3, ACTG1, ADARB1, ADGRV1, ADIPOR2, AFF4, AGTPBP1, AHCYL2, AKAP13, AKAP8L, AKAP9, ALCAM, ALDH7A1, ALS2, ANXA2, APP, APPL2,
ARHGAP12, ARIH1, ARL15, ARL6IP6, ARSD, ASAP1, ATF7IP2, ATOSA, ATP1B1, ATP1B3, ATP6V0B, ATP6V0D1, ATP6V1A, ATP6V1C1, ATXN1, AUTS2, BASP1, BAZ1A, BCKDHB, BMPR2, BOLA1, BRD2, BSG, BTBD9, CADM1,
CADM2, CADPS2, CALM1, CAMSAP2, CASTOR2, CBFA2T2, CCDC186, CCNYL1, CD24, CD59, CDC42BPB, CDK8, CEMIP2, CEP85L, CERS6, CERT1, CHKA, CHPF, CHST12, CHSY1, CLPTM1, CLU, CNNM4, CPNE3, CREB1,
CRK, CSDE1, CYB5R4, CYP20A1, CYTH1, DCAF4, DCXR, DDHD1, DDI2, DDX24, DDX5, DENND2C, DENND4A, DGAT1, DIAPH1, DMXL2, DNAH14, DNAJC1, DNASE1L2, DOCK5, DOP1B, DUSP16, DYNLL2, EFR3B, EIF4EBP2,
EIF4G2, EIF5, ELAPOR2, ELF3, ELOF1, ELOVL7, EML4, ENSA, EPB41L2, EPB41L5, EPHX1, EPPK1, ERC2, ERCC6L2, ERN1, ERP44, ESYT2, EVI5, EXOC2, EXOC6B, EZR, FAM222B, FAM234A, FAR1, FBH1,
FBXO11, FERMT2, FGD6, FLNA, FMNL2, FNBP1, FOXA1, FOXO3, FRMD5, FRYL, FTH1, FTL, FUT8, G3BP1, GALNT1, GAN, GAPDH, GAREM1, GATA3, GCLC, GDE1, GDI2, GLCCI1, GLG1, GLS2,
GMDS, GOLGA4, GOLM2, GPHN, GPHRA, GPR137C, GPRC5A, GRB2, GSK3B, H2AC6, H2AJ, H2BC4, H2BC5, H2BC6, H2BC8, H3-3B, H3C4, H4C8, HABP4, HADHA, HEATR5A, HEATR6, HECTD4, HERC1, HEXIM1,
HIPK1, HLA-E, HMOX2, HNRNPLL, HOOK2, HS6ST3, HSP90AA1, IDH1, IGF2R, ILRUN, INPP4A, INSIG1, ITM2B, ITPR1, ITPR2, JAK1, KANK1, KATNIP, KDM1B, KDM5B, KIAA0319L, KIAA1958, KIDINS220, KIF3A, KIF5C,
KLHL20, KLHL8, KPNA1, KPNA4, KRT18, KRT19, KRT8, LARP1B, LCOR, LIMA1, LMTK2, LOC102724023, LRCH3, LRP11, LRRC28, LUZP1, MACROD2, MAL2, MAN1A2, MANBA, MAP2K4, MAP3K13, MAP3K3, MAPK1, MARCHF3,
MARK3, MAST4, METAP2, MICU1, MICU2, MIDN, MIPOL1, MMAB, MPHOSPH9, MRPL13, MTCH2, MTHFR, MXD4, MYCBP2, MYL12A, MYL12B, MYLIP, MYO1D, MYO9A, NBEA, NCOA1, NCOA3, NEDD9, NFAT5, NFATC3,
NFE2L2, NFKBIZ, NGLY1, NMT2, NPC2, NPNT, NPTN, NPTXR, NQO1, NR2F2, NR6A1, NRBP1, NXN, OGA, OGDH, ORC4, OSBPL2, OSGIN2, P4HA1, PABPC1, PACSIN2, PALS1, PANK3, PAPSS2, PARD6B,
PARP4, PAWR, PCBP2, PCBP3, PCLO, PCNX1, PCNX2, PCYOX1, PDCD6IP, PDLIM5, PDZD2, PEAK1, PELI1, PHF3, PI4KA, PIAS1, PICALM, PIK3R1, PIP5K1A, PITPNA, PKM, PKP4, PLD3, PLEKHF2, PNPLA8,
PNRC1, POLR2A, POLR2L, POTEF, PPDPF, PPFIA1, PPM1D, PPM1E, PPM1G, PPP1R12B, PPP1R13B, PPP1R15B, PPP1R21, PPP3CA, PPP6R3, PRKAR2A, PRKCA, PROC, PRRC2C, PSD3, PSMD4, PSME4, PTEN, PTPN12, PTPN13,
PTPN4, PTPRG, PYGB, R3HDM1, RAB10, RAB11FIP3, RAB2A, RABGAP1L, RABGEF1, RALGAPA1, RALGAPA2, RANBP10, RAP1A, RAPGEF1, RAPH1, RASEF, RBM4, RBM6, RDX, RLF, RNF138, RNF216, RNGTT, RPL12, RPL28,
RPL35A, RPLP0, RPLP1, RPLP2, RPS6KB1, RRAS2, RRM2B, RSRP1, RTN3, S100A10, SAMD8, SDC4, SDCCAG8, SENP5, SESN1, SESN3, SETD2, SETD5, SFTPA2, SGMS1, SIPA1L2, SIPA1L3, SIRT2, SKI, SKP1,
SLC12A2, SLC25A29, SLC25A30, SLC2A13, SLC30A9, SLC38A2, SLC9A1, SLC9A7, SMG1, SMYD3, SNTB2, SOD2, SORT1, SOS1, SOX4, SPAG9, SPTAN1, SPTBN1, SPTLC2, SPTSSB, SQSTM1, SRPK2, SSBP2, SSH2, ST3GAL1,
STAT1, STAT3, STAU1, STK24, STT3B, STXBP4, SUCO, SYDE2, SYNJ2BP, SYTL2, TAF7, TAOK3, TARS3, TBC1D8, TECPR2, TERF2IP, TESK2, TEX14, TLE1, TLN2, TM7SF2, TMBIM6, TMEM65, TMSB10, TMTC2,
TNFRSF21, TNRC18, TNRC6C, TOB1, TP53INP1, TRAM2, TRAPPC9, TRIM24, TRIM33, TRIM37, TRPC1, TRPM7, TSC22D2, TSG101, TUBA1A, TUBD1, TUFT1, TXNDC16, TXNRD1, TYW1B, UACA, UBA1, UBAP2, UBB, UBE2D2,
UBE2H, UBE2O, UBE3A, UBL4A, UBP1, UBR3, UBR4, UBXN2A, UCP2, UGDH, URGCP, USP22, USP34, USP45, VCL, VCP, VMP1, VPS13A, VPS53, VPS72, WASHC4, WDR70, WIPI1, WNK1, WSB1,
WWC3, WWP1, XKR6, XPR1, XYLT1, YWHAZ, ZC3HAV1, ZCCHC14, ZDHHC7, ZER1, ZFAND3, ZFYVE1, ZFYVE16, ZHX3, ZKSCAN1, ZNF124, ZNF217, ZNF708, ZNF91, ZNRF2, ZSWIM5, ZSWIM6, ZYG11B, ZZEF1

Down-regulated or lower (498):
MYOF, KMT2A, RARG, PTBP3, ASH1L, ATG7, KDM2B, MED13L, PAN3, FREM2, PGR, PLXNA4, HIVEP3, NRCAM, HSPB1, DSTYK, MAML3, VAV2, STARD10, POLE, TOPBP1, TGFB2, EEF1A2, PLEKHA6, PDS5A,
SUMF1, CENPF, BRIP1, TET2, MTA3, BUB1, RPL14, RCC2, NEMF, ATXN2, ESR1, ECHDC2, ZBTB7A, AREG, EIF2AK1, IRS1, ETF1, PRLR, TANC2, NUCKS1, HMGB1, XIAP, EXOC4, RPL27A, SENP6,
WASF2, PDS5B, FAF1, COA1, FOXN3, FLNB, THOC7, UBR5, ANK3, RACK1, CDK5RAP2, BCAS3, TOP6BL, SCAF8, TBL1X, DST, CALR, MACF1, ZMYND8, DSPP, CBX5, RHOD, TOP2A, CCT3, AMZ1,
NCKAP5, BCL2, EEIG2, RBM10, RHOBTB3, RPS29, TRPS1, FCHSD2, CLASP1, SLC39A11, BRWD1, NSD1, NT5C2, PLXDC2, CDV3, NCAM2, SYT1, CUX1, TCEAL4, CREBBP, GRHL2, TMPO, QSER1, USP32, COL18A1,
DHTKD1, LRP5, AGR2, JUP, PPP1R13L, OXR1, NECTIN2, GGA2, SLC7A1, TUBB, DSCAM, NUP107, FANCI, COL5A1, APPBP2, DEK, LDLR, ABAT, NXNL2, FMN1, RNASE3, CSE1L, PHACTR4, MGMT, PDZRN3,
RMND5B, CYB561, XPO1, LONRF2, KRT80, SLC25A43, ANKRD17, RAD51B, LDLRAD4, KIF13A, GINS1, IARS1, KANSL1, NCOR2, IQANK1, FGF12, PCNT, SLCO3A1, SET, SLC6A14, FANCA, ARMC9, ADAR, SHANK2, CMIP,
TBCD, SIDT1, WDR59, ABCA12, PARD3, CDT1, IDH2, LRP10, HDLBP, SEMA3C, HIP1, VSIG10, RILPL1, MBNL1, PKIB, BAZ2B, CASZ1, ATXN7, COX6C, GABPB2, EPCAM, CACNG4, LY6E, CENPP, ANKRD11,
CKAP4, NPRL3, KMT5B, MYBL2, PPP2R5E, MLLT10, PTBP2, ARHGAP11B, CXXC5, RPL30, BRCA1, CHD9, SMIM44, DNMBP, RPL37A, GPC6, MYO1E, WIPF1, WDHD1, SNW1, DDX56, MEIS2, NAALADL2, DLG1, ATP9A,
AGPAT3, NSMCE2, SDK1, TPX2, MARCHF6, CHD4, ATXN7L1, MAP3K20, RAB31, BCAS1, THSD4, ACTN1, RNF103-CHMP3, GREB1, CTNND2, ECT2, CALCR, BMP7, CLIP1, IMMP2L, SYT12, ST6GALNAC2, PLCB4, SHISA9, PTPRJ,
EVPL, CELSR2, ARHGAP24, JARID2, ARID2, DNMT3A, NPAS3, PRRC2B, RPL23A, MTDH, RASSF8, FBP1, MYADM, CCNI, SCFD2, NHP2, DIAPH2, FDPS, ZFP36L2, ELP2, SLC7A2, TMED10, ADGRG6, TAPBP, RBM39,
EVL, CTSD, PHIP, PPA2, SMURF1, MLPH, NCOA2, SFXN2, NECAB1, LARP1, RPL10A, NHSL1, MAZ, BPTF, PRR11, SIPA1L1, LYPD6B, RBL1, HS3ST3A1, TUBA1B, ACACA, SUCLG2, SACK1B, PMEPA1, FIGN,
FOXK2, CWC27, UBTF, MAGI3, ESRP1, ABHD2, PTPRA, KDM2A, SGCG, PLEKHA7, SLC39A6, SLC24A3, GPR107, DENND1A, GNB1, DDX6, ANKS1B, ADCY1, LPCAT1, POM121C, POLR1A, CPT1A, DOCK1, ZNRF1, CYRIB,
FXYD3, FGF13, WASHC5, GNGT1, ASPM, PERP, PATJ, MALRD1, TCERG1, TMC4, STXBP5, IGF1R, GALC, MZT2B, FBXL17, ENO1, CAPZB, GFRA1, ATAD2, HNRNPF, FAU, EPB41L1, SKIL, ITGB4, EPHA6,
MECOM, B4GALT1, LRP1B, XRCC5, DHDDS, PSMD5, SLC25A2, ARID1B, SEPTIN9, GSE1, KPNB1, TMEM164, TPD52L1, HNRNPUL1, FOXP1, ITPRID2, MUSK, EZH2, NDUFS1, PRKCH, DPH6, ERBB3, NIPAL2, TENM3, REV3L,
TMEM64, SAPCD2, AP2S1, ANP32B, DCLK1, ETV6, TFF1, ZFHX3, COL4A5, HDGF, NRP1, KDELR1, ELAPOR1, EIF4B, PPCDC, LRMDA, CCND1, SVIL, MSI2, CDKAL1, VPS51, PTPRF, GALNT6, FHIT, CKAP5,
LGALS3, MIS18BP1, PPIG, ZHX2, PRKDC, KAT6B, GTF2IRD1, HECW2, PA2G4, RERG, MTCL2, NFATC2IP, ARPC2, BZW2, INPP4B, STARD13, LARGE1, ZRANB3, UBE2R2, ARSG, CHCHD3, MUC1, TRIM56, APBB2, EPHA4,
VPS13B, IGFBP5, SH3D19, TNPO2, SKA2, SRGAP1, GNAQ, NRIP1, STMN1, PFN1, CTNNA1, PRC1, MACROD1, NPEPPS, SCUBE2, GMPS, EMP2, NCAPG2, SPDEF, RBM47, CA12, TBL1XR1, SPNS1, SRRM1, RPS2,
CRIP2, ARID5B, MYO5C, RPRD2, TTLL10, RNASE12, JMJD1C, SPIDR, CD63, RGS6, RAB3D, GNAS, MACC1, CAMK1D, TCF3, TMPRSS4, ZZZ3, GTF2I, STC2, STAG2, SYCP2, SCD, CCSER1, TBC1D30, TLK1,
CCDC170, NSD2, KYNU, SERPINA3, CENPB, IGFBP4, UBC, DYRK1A, MED13, IQGAP1, RBL2, DLG5, DIDO1, NOS1AP, MYB, RSF1, NRG3, CPA6, MTHFD1, CTTN, PCDH7, ZC3H7A, SULF2, SLC38A1, TMCC1,
ARID1A, TBC1D5, XBP1, LMNB1, TPI1, PTPN21, RGS17, KIF23, SEPTIN7, LGALS3BP, ADAMTS19, PIEZO1, CUEDC1, HIPK2, CLDN3, YAP1, AHNAK, NAA25, KCNK6, NUSAP1, HSP90B1, MKI67, SPSB1

Set: MCF7 PFI-1 10UM 24H
